Ptprn Inhibits U87 Line GSE143495 1
Mus musculus, Enrichr library RNAseq Automatic GEO Signatures Mouse

Study: GSE143495
Set type: genes differentially expressed between conditions of a GEO RNA-seq study

Up-regulated or higher (250):
2700099C18Rik, Actl6a, Afg1l, Aldh18a1, Anln, Apoo-ps, Arhgap11a, Asb2, Asf1b, Aspm, Atad2, Rad54l, Aurka, Aurkb, Brca1, Brip1, Bub1, Bub1b, Bzw2, Ccdc34, Ccna2, Ccnb2, Ccne2, Cdc20, Cdc25a,
Cdc45, Cdca3, Cdkn3, Cenpe, Cenpf, Cenpk, Cep128, Cep152, Cep41, Cip2a, Cks1b, Cks2, Cln6, Clspn, Cpox, Crtap, Cwc22, Ddias, Desi2, Dgcr6, Dhx40, Diaph3, Dnaaf4, Dnaja3, Dtl,
E2f1, E2f2, Edn1, Egr1, Eif4ebp3, Entr1, Ercc6l, Esco2, Esd, Espl1, Ets1, Ext1, Ezh2, Fam72a, Fanci, Fbl-ps2, Fen1, Fkbp15, Foxm1, Fra10ac1, Fzd8, Gale, Gatad2a, Gatd3a, Gins4,
Gm10073, Gm11560, Gm11854, Gm12186, Gm12387, Gm12479, Gm12503, Gm13176, Gm13237, Gm13316, Gm13337, Gm13369, Gm14269, Gm15452, Gm15500, Gm16216, Gm17121, Gm17222, Gm17748, Gm17893, GM20721, Gm21596, Gm2862, Gm37246, Gm42430,
Gm4617, Gm4870, Gm4874, Gm5267, Gm5320, Gm5391, Gm5456, Gm5596, Gm5979, Gm6823, Gm7067, Gm7367, Gm7856, Gm8823, Gm9227, Gm9443, Gsg1, H2ac5-ps, Hells, Herpud2, Hmgb2, Hmmr, Hnrnpa3, Hnrnpul1, Hoxb7,
Incenp, Iqgap3, Itga10, Kbtbd4, Kif11, Kif15, Kif18b, Kif20a, Kif20b, Kif22, Kif23, Kif2c, Kif4, Kif4-ps, Knl1, Krt79, Lyar, Mad2l1, Mapkapk2, Mastl, Mat2b, Mbd2, Mcm10, Mcm2, Mcm3,
Mcm4, Mcm5, Mcm6, Mcm7, Meaf6, Melk, Mnd1, Morn2, Mtdh, Mybl1, Mybl2, Ncapd2, Ncapg, Ncaph, Ndc80, Ndufs3, Net1, Npffr1, Nucks1, Nuf2, Orc6, Paqr4, Pard6a, Pbk, Pcbp2,
Pdcd11, Pfas, Phf19, Pigo, Plk1, Plk4, Pmch, Poc1a, Pola1, Polq, Ppm1f, Prc1, Prr11, Psmc1, Ptk7, Ptma, Ptprn, Pttg1, Racgap1, Ranbp1, Rbbp4, Rbmx, Rbmx2, Rfc3, Rfc4,
Rnf20, RP23-120M17.1, RP23-283I2.2, Rps12, Rragd, Rrm2, S2bpcox16, Sack1d, Sapcd2, Shcbp1, Sinhcaf, Slco4a1, Smarcb1, Snapin, Spc25, Srsf3, Srsf3-ps, Stambp, Stmn1, Sumo1, Suv39h2, Tacc3, Tdrd5, Telo2, Tfdp1,
Tgfb1i1, Thoc7, Thop1, Timm9, Tmed2b, Tmpo, Top1, Top2a, Tpx2, Traip, Trim47, Trip13, Troap, Tsc22d4, Ttk, Txnl4a, Ubald2, Ugdh, Vangl1, Vasp, Blm, Wdr62, Rad51, Zc3h18, Zfp637

Down-regulated or lower (250):
A930018P22Rik Abca2 Abcc5 Abi3bp Ablim1 Abtb3 Adam19 Adgrl2 Adra1b Aga Agrn Akt3 Alcam Ankrd52 Ap3b2 Arl6ip5 Atg4a Atosb Atp8b2 Atp8b4 B4galnt1 Bach2 BC005537 BC021767 BC037034
Blcap Bmal1 Bmp2 Btg2 C1rb C1s1 C3 C9orf72 Cadps Calcoco1 Ccdc80 Cd164 Cd276 Cdkn1a Chic2 Chrm3 Chst7 Cnpy4 Cnr1 Col11a1 Col12a1 Col1a1 Col1a2 Col3a1 Col4a6
Col5a1 Col5a2 Colgalt1 Cpa4 Cpe Cry2 Cryab Cyb5d2 Cyb5r1 Dact3 Dcbld1 Dcun1d3 Dcun1d4 Ddah1 Dennd2b Dhcr24 Dio2 Dipk1a Dnajb9 Dusp5 Dync1i1 Dynlt3 Dysf Elapor1 Ell2
Eml6 Enpp5 Epha4 Fam219a Fam222b Fbn1 Fbxl19 Ficd Fkbp14 Flrt2 Foxo4 Frmd7 Frrs1l Frs2 Fst Gabra2 Galnt10 Galnt2 Galnt7 Gcnt1 Gja1 Glb1 Gm18588 Gm37784 Gpcpd1
Gpr137b Gria3 Grik2 Hcn3 Hipk3 Hmgcs1 Hyou1 Il1rap Ildr2 Insig1 Itga5 Itga7 Kat2b-ps Kbtbd12 Kcnab2 Kcnn2 Kctd21 Kdm4b Lgmn Lipa Lmbr1l Lmtk3 Lratd1 Lrp10 Lrrc4
Lrrtm4 Man2a1 Marchf3 Mfap3l Mllt11 Mmp10 Mmp19 Mmp3 Mpp7 Msmo1 Psap Myo1d Myoz2 Nabp1 Nalcn Ndst1 Nid2 Nkiras2 Nkx3-1 Notch3 Nptxr Ntng1 Otogl Otud1 P3h2
P3h4 P4ha2 Paip2 Pank3 Panx2 Pcolce2 Pcyox1l Pcyt1b Pgap3 Phlpp2 Phtf1 Pitx2 Pla2g15 Plbd2 Plppr2 Plxna2 Plxnb1 Plxnd1 Prdm1 Prepl Prkab2 Prune1 Psd Pskh1 Ptpru
Tns1 Rab30 Rab6b Rbbp9 Rbm24 Rcn1 Rhobtb1 Rmnd5a Rnf130 Rnf38 Rpl7-ps9 Rps6ka3 Rrm2b Rubcn Scg2 Sema3e Septin4 Serpinh1 Sesn2 Sestd1 Sfrp4 Sh3bp5l Sh3gl1 Shc4 Siae
Sirpa Sirpb1a Slc10a7 Slc16a12 Slc16a2 Slc22a23 Slc41a3 Slc4a4 Slit2 Slit3 Slitrk1 Snrpn Snx13 Sparc Spryd3 Srpra St3gal2 Stat3 Stat4 Stx17 Sypl2 Syt11 Sytl2 Tead3 Tent5a
Terf2ip Tgfb3 Tlcd2 Tmc7 Tmed5 Tmeff2 Tmem229b Tmem229b-ps Tmem255a Tmem47 Tnfaip1 Tprg1l Trp53inp1 Trp53inp2 Tspan14 Tspan5 Tspyl1 Usp53 Vsnl1 Whrn Zcchc2 Zdhhc18 Zfp385b Zscan22 Zswim5
